# A549 QUISINOSTAT 10NM 24H

Organism: Homo sapiens
Source: Enrichr library Sciplex Drug Perturbation Signatures 2025
Set type: genes differentially expressed after treatment with a drug or compound
Resource: https://jaspar.elixir.no/

Up-regulated or higher (500):
AAK1 ABCA7 ABHD3 ABL2 ABTB2 ACACA ACAD10 ACAP2 ACSBG1 ACSL3 ACTG1 ACTN4 ADAM10 AFF1 AFF4 AGMO AGTPBP1 AHNAK2 AK1 AKAP13 AMN1 ANKRD11 ANKRD27 ANXA1 AP2A1
AP2S1 APBB2 APLP2 AQR AREG ARHGAP26 ARHGAP9 ARID4A ARID4B ARIH1 ARL15 ARL6IP1 ARL8B ARMC9 ARMH1 ATAD1 ATG4B ATP1A3 ATP1B1 ATP1B2 ATP1B3 ATP2B4 ATP5F1B ATP6AP2 ATP6V0A1
ATP6V1A ATP6V1D AUTS2 BAZ2A BBS9 BCAS3 BICDL1 BIRC3 BMP2K BOLA1 BORCS5 BSG BTAF1 BZW2 CAB39 CADM1 CADM2 CALM1 CALN1 CALR CALU CAMKMT CAVIN1 CBFA2T2 CCDC148
CCDC88A CCN2 CCNYL1 CCSER2 CD46 CD81 CDC37L1 CEACAM20 CFDP1 CGREF1 CHKA CHST11 CKB CLASRP CLCN3 CLEC16A CLIC4 CLPTM1 CLTC CLU CNKSR3 COG5 COL23A1 COL26A1 COPA
CORO1B COX6A1 CPEB4 CPM CRIM1 CSNK2A2 CTNNA1 CYTH3 DAAM1 DAD1 DCBLD2 DDIT3 DDX50 DENND4A DENND5A DHCR7 DHRS2 DHX29 DKK1 DLG1 DLGAP3 DNAH12 DNAH3 DNAJC1 DNER
DNM3 DOCK4 DOP1A DPYD EDA EEF2 EGFL7 EIF2S1 EIF3H EIF5B EMC3 EML6 ENOX1 ENSA ENTREP2 EPRS1 ERBB4 EVI5 EXOC6B EXT1 EXTL3 FAM13B FAM222B FBXL2 FBXL20
FBXO33 FBXW7 FGD6 FLNA FNDC3B FOXO1 FRMD5 FRYL FTL GABRB3 GCLC GDE1 GIPC1 GLS2 GMCL1 GNPDA1 GOLGA4 GOLGB1 GOLM2 GOLT1A GPRC5A GRB2 GRK5 GRN GSK3B
GSTP1 GTF2B H1-10 H2AZ2 H2BC5 H3-3B H4C8 HABP4 HADHA HADHB HEATR5A HECTD4 HERC1 HERC4 HIP1 HLTF HMGCR HMGCS1 HOMER2 HPS5 HSP90AA1 HSP90B1 HSPA5 HYCC2 IDH1
IDI1 IGF2R IL6ST IMMP2L INSIG1 IQGAP1 ITCH ITPR2 JPT1 KATNBL1 KCNAB1 KCNH7 KDM5B KIDINS220 KIF1B KIF3B KIF5C KLHDC10 KLHL13 KLHL24 KLHL29 KMT2C KNTC1 KRT19 KTN1
KYAT1 LAMP2 LDLR LIMA1 LMBR1 LMTK3 LONP2 LPCAT3 LPIN1 LRBA LRPPRC LYST MACROD2 MAGT1 MAP2K1 MAP2K3 MAP3K13 MAP3K14 MAPRE2 MAPT MARCHF6 MBNL1 MED14 METAP2 MFSD11
MICU1 MINDY2 MLEC MLF1 MLLT3 MMAB MORF4L1 MPP2 MYCBP2 MYO1E MYO9A NAV2 NCEH1 NCOA7 NEDD4L NEK1 NHERF1 NME7 NMT2 NOCT NPC1 NPTN NR6A1 NSMCE2 NUCB2
NXN OAZ1 OGDH OS9 OSBPL8 OTUD7A OTUD7B P4HB PALLD PARP16 PCBP3 PCLO PCM1 PCYOX1 PDCD6IP PDE6D PDK4 PEAK1 PEG10 PHF14 PIBF1 PICALM PIP5K1A PKM PLD3
PLEKHB2 PLEKHM3 PNPLA2 POLG2 POLR2L PPARG PPFIA1 PPM1D PPM1E PPM1G PPM1L PPP1R10 PPP1R12A PPP1R13B PPP3CA PPP6R2 PRAG1 PRDX1 PRIM2 PRKCI PRKD2 PRRC2C PSD3 PSME4 PTCD3
PTEN PTGES2 PTPN1 RAB11FIP1 RAB3B RABGAP1 RABGAP1L RAD51B RALGAPA2 RALY RAPGEF2 RARB RASAL2 RB1CC1 RBBP6 REPS1 RERE RETREG3 RHOA RIOK3 RLF RNASE7 RNF216 RNF24 RNFT2
RNGTT ROBO1 ROCK2 RORA RPL18 RPL28 RPL3L RPL6 RPL8 RPLP0 RPLP1 RPLP2 RPS11 RPS18 RPS2 RPS5 RSL24D1 RTN3 RTN4 SAMD4B SBF2 SBNO1 SCGB1D1 SEC22A SECISBP2L
SEL1L SEMA3C SENP2 SERPINB1 SERPINB9 SERPINE1 SERTAD2 SESN3 SET SFMBT2 SFTPA2 SIRT2 SKAP2 SKIC3 SLC12A6 SLC2A3 SLC35D4 SLC38A10 SLC38A2 SLC9A1 SLC9A7 SMG6 SMYD3 SND1 SNX1
SNX29 SOAT1 SORBS1 SPAG9 SPATA17 SPIDR SPIRE1 SPTAN1 SPTBN1 SQSTM1 SREBF1 SRP54 SRPK2 SRRM3 SSBP2 ST6GALNAC3 STAT1 STAT3 STYXL1 SUPT6H SYAP1 SYT1 SYT12 TAC4 TANC2
TAOK3 TASP1 TBC1D16 TBCE TCF7L2 TCN2 TEAD1 TENM1 TEX14 TFPI2 TGM2 TIMP2 TJP1 TLN2 TMBIM6 TMEFF2 TMEM135 TMEM41B TMPRSS9 TMTC2 TMTC3 TNFRSF10B TNFSF9 TOM1L2 TOR1AIP2
TPI1 TPM3 TRAPPC9 TTC1 TXNDC12 TXNIP TXNRD1 TYW1B UACA UBA1 UBAP2 UBB UBE2B UBE2H UBE4A UBN1 UBR3 UGCG UGGT1 UNC5D USP15 USP25 USP32 USP33 USP49
USP8 USP9X VCL VDAC2 VEZT VMP1 VPS13C VPS53 VTI1A WASHC4 WDPCP WDR70 WSB1 WSCD1 WWC1 WWC2 XPR1 YWHAB ZER1 ZFC3H1 ZFP90 ZHX3 ZKSCAN1 ZNF367 ZSWIM6

Down-regulated or lower (500):
ABCC1, ABCC2, ABCC3, ABCC4, ABLIM1, ABTB3, ACTN1, ACTR3, ADNP, AGFG1, AGO2, AGR2, AKR1B10, AKR1C1, AKR1C2, AKR1C3, AKT3, ALDH1A1, ALDH3A1, ALDH3A2, ALDH3B1, ANKRD28, ANP32A, ANP32B, ANTXR1,
ANXA2, ANXA4, AOPEP, ARFGEF1, ARFGEF2, ARHGAP11B, ARHGAP24, ARHGEF28, ARID1B, ARID2, ARRB1, ARSD, ASH1L, ASPH, ASPM, ATAD2, ATE1, ATP2A2, ATXN10, ATXN7L1, BAIAP2L1, BAX, BAZ1B, BAZ2B, BBX,
BCAS1, BCL2L13, BICC1, BICD1, BIRC6, BMPR1A, BMPR1B, BMPR2, BPTF, BRCA1, BRIP1, C5, CA12, CACNA1D, CACNA2D1, CALD1, CAMK1D, CAMK2D, CAPN2, CBX5, CCND1, CCND3, CD109, CD151, CD44,
CDC25C, CDC27, CDR2, CEACAM6, CENPF, CENPP, CFH, CHD3, CHD9, CLASP1, CLDN2, CLIP1, CNTN1, CNTNAP3, CNTNAP3B, COL5A2, COP1, CP, CPEB2, CPLX2, CREBBP, CSDE1, CSGALNACT1, CTBP2, CTCF,
CTDSPL, CUEDC1, CUX1, CYP20A1, CYP24A1, DAPK1, DARS1, DCAF6, DENND5B, DGKD, DHDDS, DHRS3, DIAPH2, DIAPH3, DLG5, DNAAF9, DNAJC22, DNAJC7, DNM1, DNMT3A, DOCK1, DOCK10, DOCK5, DSG2, DST,
DUSP16, ECPAS, EDN1, EFNA5, EGLN1, EHBP1, EIF2AK2, EIF4B, EIF4G1, ELMO1, EML4, ENO1, ENOSF1, EPB41, EPB41L1, EPB41L4A, EPS8, ERC2, ERRFI1, EVA1C, EYA4, FADS2, FAF2, FAM107B, FANCC,
FANCI, FBXO17, FBXW4, FCGBP, FGB, FGG, FILIP1, FN1, FOSL1, FRMD3, GALNT15, GAPDH, GCLM, GCNT2, GEN1, GLIS3, GNAQ, GNB1, GOSR1, GPC6, GPCPD1, GPD2, GPR39, GPRIN3, GPX2,
GRAMD1A, GRAMD1B, GTF2I, GULP1, HACD2, HDAC8, HDLBP, HECW1, HGD, HGSNAT, HIPK2, HNF1A, HNRNPF, HNRNPUL1, HP1BP3, IDE, IGF2BP1, IGF2BP3, IGFBP4, IGSF11, INPP4B, ITFG2, ITGB5, JMJD1C, JUP,
KANSL1, KCMF1, KCTD1, KDM3B, KIF13A, KIF14, KIF18B, KIF4A, KIFC3, KPNB1, KRT18, KRT7, KRT8, KRT81, KYNU, LAMB1, LAMC1, LARGE1, LARP1, LASP1, LDHA, LGALS12, LGR4, LHFPL2, LIMD1,
LITAF, LMNA, LPGAT1, LPP, LRMDA, LRP10, LRP5, LRP8, LTBR, MAML3, MAP1B, MAP3K20, MAP4K3, MAP4K4, MAP7, MCM4, MDM2, MED13, MEGF9, METTL16, MFHAS1, MGLL, MGST1, MISP, MKI67,
MKLN1, MLLT10, MLPH, MPDU1, MPG, MPHOSPH9, MSI2, MSN, MTA3, MTCL2, MTHFD1L, MTUS1, MUC5AC, MUC5B, MYO10, MYO19, MYO5C, MYOF, NAP1L1, NCAPG2, NCKAP1, NCOA2, NCOA3, NCOR1, NCOR2,
NEDD4, NF1, NFAT5, NFIA, NFIB, NHSL1, NIPBL, NLN, NPAS2, NQO1, NR3C1, NRCAM, NRG1, NRP1, NSD1, NSD2, NTN4, NUCKS1, OPA3, P3H4, PA2G4, PAN3, PAPPA, PARD3, PARD3B,
PATJ, PCBD2, PCDH9, PCDHB16, PCED1B, PDE10A, PDE3A, PDE4B, PDE4D, PDE7B, PDE8A, PDIA3, PDLIM5, PDXK, PER2, PFN1, PHACTR2, PHACTR4, PHF21A, PHGDH, PLA2G4A, PLCB4, PLCH1, PLD5, PLEKHA6,
PLXNB2, POC1B, PON2, PPP1R9A, PRC1, PRKCA, PRKCE, PROCR, PRRC2B, PTGR1, PTPN12, PTPRJ, PTPRM, PUM2, PUS7, RAB10, RAI14, RARRES1, RBFOX3, RBL1, RBM3, RBM39, RBM47, RBMX, RBPMS,
RGS20, RHOBTB1, RHPN2, RICTOR, RIN2, RNASE12, RNF169, RNF19A, RNF213, RNF38, RNF43, RPL27A, RPRD2, RSL1D1, RSPO3, S100A4, SCAF11, SCMH1, SDC1, SENP6, SEPTIN9, SESTD1, SETBP1, SFXN1, SFXN5,
SH2D4A, SH3D19, SH3KBP1, SHANK2, SHLD1, SHLD2, SHTN1, SIK3, SIPA1L3, SKIL, SLC12A2, SLC22A3, SLC25A43, SLC35F3, SLC39A11, SLC3A2, SLC7A11, SLC7A5, SLCO3A1, SLTM, SMAD2, SMAD3, SMAD6, SMC4, SMIM44,
SPATS2, SPATS2L, SPC25, SRRM2, SRSF4, ST6GAL2, STAG2, STAT5B, STAT6, STK39, SUCLG2, SVIL, SYNE2, TACC1, TACC2, TAF15, TANGO6, TAOK1, TBC1D14, TBC1D5, TBC1D8, TBL1XR1, TCF12, TCF25, TESC,
TET3, TFCP2, TFPI, TGIF1, THRB, THSD4, THSD7A, TLK2, TM4SF1, TM4SF20, TM9SF4, TMCC1, TMEM131, TMOD3, TMPO, TMPRSS4, TMSB10, TNFRSF1A, TNPO1, TNRC18, TNS3, TOM1L1, TOP2A, TP53, TP63,
TPM4, TRAM1, TRIM28, TRIM56, TSC22D1, TSPAN14, TUBA1B, TUBB, UBA2, UBAP1, UBASH3B, UBE2E1, UBE2Q2, UBE2R2, UBTF, UNK, URI1, USP24, USP3, USP34, UTP20, UTRN, VCAN, VIM, WDR33,
WIPF1, WWOX, WWP1, WWTR1, XIAP, XRCC5, YAP1, YBX3, YWHAE, ZBTB20, ZBTB38, ZCCHC10, ZFHX3, ZFR, ZMYM2, ZMYND8, ZNF207, ZNF33A, ZNF518A, ZNF609, ZNF652, ZNF710, ZNRF3, ZRANB3, ZZZ3
